Gene set: BD-38-GC64_0.1uM
Species: Homo sapiens
Database: Harmonizome dataset NIBR DRUG-seq U2OS MoA Box Gene Expression Profiles
Description: Dose=0.1uM, Fingolimod phosphate, Lysophospholipid edg3 (S1P3) Receptor Agonists;Lysophospholipid edg1 (S1P1) Receptor Agonists;Lysophospholipid edg6 (S1P4) Receptor Agonists;Lysophospholipid edg8 (S1P5) Receptor Agonists targeting S1PR1, S1PR3, S1PR4, S1PR5 (Novartis, 9908268)
Link: https://pubchem.ncbi.nlm.nih.gov/compound/9908268
Set type: drug perturbation
Association: gene-drug perturbation associations by differential expression of gene following drug perturbation
Measurement: gene expression by RNA-seq

Increased expression (4):
- RPL35 (ribosomal protein L35)
- RPA3 (replication protein A3)
- NAPRT (nicotinate phosphoribosyltransferase)
- CD300A (CD300a molecule)

Decreased expression (1):
DNAJA3
